Organism: Homo sapiens
Source: CM4AI KOLF21J CRISPRi Gene Perturbation Atlas, Harmonizome

Up-regulated genes (88):
- SCUBE1 (signal peptide, CUB domain and EGF like domain containing 1)
- C3orf49 (chromosome 3 open reading frame 49)
- OLFM3 (olfactomedin 3)
- LOXL3 (lysyl oxidase like 3)
- NXN (nucleoredoxin)
- OAS3 (2'-5'-oligoadenylate synthetase 3)
- HSD17B2 (hydroxysteroid 17-beta dehydrogenase 2)
- TOGARAM2 (TOG array regulator of axonemal microtubules 2)
- FICD (FIC domain protein adenylyltransferase)
- ZNF628 (zinc finger protein 628)
- LSMEM2 (leucine rich single-pass membrane protein 2)
- SDHAF3 (succinate dehydrogenase complex assembly factor 3)
- KCP (kielin cysteine rich BMP regulator)
- PRKCH (protein kinase C eta)
- PABPC4L (poly(A) binding protein cytoplasmic 4 like)
- NCAPD3 (non-SMC condensin II complex subunit D3)
- FBXW2 (F-box and WD repeat domain containing 2)
- LRP1 (LDL receptor related protein 1)
- ZNF667 (zinc finger protein 667)
- TBL3 (transducin beta like 3)
- HTRA2 (HtrA serine peptidase 2)
- PDK2 (pyruvate dehydrogenase kinase 2)
- EFTUD2 (elongation factor Tu GTP binding domain containing 2)
- RASIP1 (Ras interacting protein 1)
- NEK10 (NIMA related kinase 10)
- MRM1 (mitochondrial rRNA methyltransferase 1)
- TMEM60 (transmembrane protein 60)
- SYCE2 (synaptonemal complex central element protein 2)
- NDUFAF4 (NADH:ubiquinone oxidoreductase complex assembly factor 4)
- MRGPRF (MAS related GPR family member F)
- LSMEM1 (leucine rich single-pass membrane protein 1)
- DNALI1 (dynein axonemal light intermediate chain 1)
- CNTNAP3B (contactin associated protein family member 3B)
- CTSK (cathepsin K)
- SLC29A4 (solute carrier family 29 member 4)
- ANPEP (alanyl aminopeptidase, membrane)
- SMIM18 (small integral membrane protein 18)
- FOXD3 (forkhead box D3)
- CACNG6 (calcium voltage-gated channel auxiliary subunit gamma 6)
- MGAT5B (alpha-1,6-mannosylglycoprotein 6-beta-N-acetylglucosaminyltransferase B)
- SHISA4 (shisa family member 4)
- EIF4A2 (eukaryotic translation initiation factor 4A2)
- FAAP100 (FA core complex associated protein 100)
- UFC1 (ubiquitin-fold modifier conjugating enzyme 1)
- SIRT6 (sirtuin 6)
- DRICH1 (aspartate rich 1)
- ZNF449 (zinc finger protein 449)
- STPG4 (sperm-tail PG-rich repeat containing 4)
- HAVCR2 (hepatitis A virus cellular receptor 2)
- LY6G5B (lymphocyte antigen 6 family member G5B)
- SCN7A (sodium voltage-gated channel alpha subunit 7)
- ZNF669 (zinc finger protein 669)
- ACADS (acyl-CoA dehydrogenase short chain)
- BTBD3 (BTB domain containing 3)
- CPXM1 (carboxypeptidase X, M14 family member 1)
- TSC22D4 (TSC22 domain family member 4)
- SLC9B2 (solute carrier family 9 member B2)
- ZNF543 (zinc finger protein 543)
- SBF1 (SET binding factor 1)
- N4BP1 (NEDD4 binding protein 1)
- OTX1 (orthodenticle homeobox 1)
- CAMK1 (calcium/calmodulin dependent protein kinase I)
- LMBR1L (limb development membrane protein 1 like)
- SDR42E2 (short chain dehydrogenase/reductase family 42E, member 2)
- KCTD8 (potassium channel tetramerization domain containing 8)
- GPAM (glycerol-3-phosphate acyltransferase, mitochondrial)
- HYDIN (HYDIN axonemal central pair apparatus protein)
- PCDH15 (protocadherin related 15)
- EMCN (endomucin)
- ZNF517 (zinc finger protein 517)
- BARX1 (BARX homeobox 1)
- PNMT (phenylethanolamine N-methyltransferase)
- VWF (von Willebrand factor)
- SLC2A6 (solute carrier family 2 member 6)
- PLAG1 (PLAG1 zinc finger)
- CCDC22 (CCC complex scaffolding subunit CCDC22)
- ATF2 (activating transcription factor 2)
- TIGD1 (tigger transposable element derived 1)
- SAMD10 (sterile alpha motif domain containing 10)
- IFT43 (intraflagellar transport 43)
- ABI3BP (ABI family member 3 binding protein)
- BBS2 (Bardet-Biedl syndrome 2)
- ZNF181 (zinc finger protein 181)
- SLC6A9 (solute carrier family 6 member 9)
- TMEM54 (transmembrane protein 54)
- LEF1 (lymphoid enhancer binding factor 1)
- LEMD2 (LEM domain nuclear envelope protein 2)
- C1GALT1C1 (C1GALT1 specific chaperone 1)

Silenced gene: TIMM22
